Organism: Homo sapiens
Source: Harmonizome dataset LINCS L1000 CMAP CRISPR Knockout Consensus Signatures
Set type: gene perturbation
Association: gene-gene associations by differential expression of gene A following perturbation of gene B
Measurement: gene expression by L1000 assay

Increased expression (247):
RB1 S100A8 CST3 PDLIM3 BCHE LGALS1 GSDME NKX3-1 SPON2 CYBA KRT23 EEF1A2 IDH2 APOC1 S100A9 PCNA MS4A4A C3 EMP3 DEFB1 CD14 IGFBP1 TYROBP GUCY1A1 PACSIN3
SRC CLGN APOC2 DES AMIGO2 RNASE6 NUSAP1 NNMT GPX3 TNFAIP3 H2AX GYG1 PPP1R1A PLAAT4 KYNU TMOD1 SYNM KRT8 PFN2 PLOD2 NCAM1 FCER1G TPM2 MS4A6A ALDH1A2
BNIP3 STEAP1 RAMP1 TGM2 TGFB1 BIN1 MMP7 ARID4A CX3CR1 KLRK1 VSIG4 QPCT PLAAT1 TIMP1 TNFAIP2 FADS1 SLC7A5 RARRES1 CENPB RIN2 APMAP MPPED2 HOMER3 DIPK1A CDH2
MBL2 LTF NIBAN1 NPAS2 SLN KIAA0930 ABCC4 WT1 TSPYL5 FLNC ME1 FCGR2A MLF1 WASF1 PLPPR1 CPS1 UCP2 RYR1 PLAT ELK3 TMEM45A F3 FCGR2B HAMP LTBP2
CCR2 PFN1 DEPTOR UGT2B28 COL4A5 LDOC1 TLN1 MYBPC2 TRIB2 TNNI2 NT5E GPX1 CTSH ALDH8A1 F12 REEP1 NOSIP CYBB FJX1 PRKAR2B LIMCH1 SNCA ACTN2 GNA11 YTHDF1
CKM CBS MYL1 CLU ENO3 CSGALNACT1 SLC48A1 MB CD163 H2BC12 DEGS1 SAMSN1 GZMA GUCY1B1 PLBD1 METRN KRT7 G6PD TMX4 ZBTB38 PKM ZNF148 NACC2 SERPINA3 MKKS
KLHL41 VNN1 LMO2 COPE DMPK MCUB RGS19 PIPOX SPART CRP PMEPA1 TSPO ARHGAP29 SLCO1B3 PRR7 LAT2 GTPBP8 HERC5 MITF ALDH1A3 EREG RNASE2 AKR1B1 SNRNP70 H1-2
ITGA3 ITGA4 THAP11 AMPD1 CFH TNNI1 ITGB4 MYH2 FGL2 ARHGEF4 LAMP5 CPVL CLC GPR17 ITM2A NR2F1 ITGA2B FPR1 HMBS SMPX BBX HBD CSTA C1QB RCBTB2
TNNC2 CYP2E1 PPIE FIS1 PRKCQ C9 HSD11B1 TGFA PITX1 DHRS3 KLHL21 LYN FBN2 PPP2R3A DGKZ FTH1 VPS37B LDB3 CFHR2 ZWINT MYL2 CXCL9 CTSS TERT FHL1
INTS1 TMEM132A MYBPC1 PROM1 TADA3 MDK ZSWIM8 MEF2C PCCA GLB1L2 NKX2-2 TWF1 SEMA3C CSRP3 EPHX1 ACOX3 DRAP1 CTPS1 RNF167 PEG3 ADCY2 EFHD2

Decreased expression (250):
CEACAM6 TLCD3A CCN2 SNAP25 NEDD9 ID3 NFATC3 PAK1 TFF3 GPM6B COL5A2 CCNA2 CEACAM5 SIRT3 EGR1 CD55 PCSK1 CMAHP ENPP2 ASS1 POSTN SFTPC SCNN1A MCL1 GAB2
PITX3 PTPRN2 CEACAM7 EGR3 FGFR1 TAC1 EMP2 ACTA2 ATF3 EGFL6 GARRE1 NEBL SWAP70 ADIRF BTG3 KRT1 DNAJA3 EMP1 GJA1 NARS2 MYO1B TENT5A SPINK5 SELENBP1 PRSS3
COL2A1 HEPH SERTAD2 FXYD3 SYBU FABP4 TRH CDH1 CYP4B1 ZBTB35 SELENOP HPGD ESRP1 SCGB1A1 HOPX DCTN4 EDNRB SPINK1 SLC2A3 CCP110 VSNL1 EGR2 UNC45A SLC7A6 CHPT1
SFTPD AQP3 TRIM22 COL11A1 MUC4 EXOC5 GCH1 UQCRC2 CXCL14 CDH17 ADH1B ATP10B LCP1 CA4 STK38L TAGLN NEFM BCAT1 MFAP4 NEAT1 DMAC2L PGGHG MGST3 GPA33 FBLN1
LY75 S100A14 SYT1 GABPA PLS3 MFAP2 CCR7 CXCL12 ATP8A1 RAPGEF5 PAPSS2 ITK LGALS4 ADD3 ABHD17B MXRA5 RASA4 MIR22HG CRISP3 DCLRE1C DLX2 IKBKE NOLC1 CXADR TFRC
ACAA2 MICAL2 SPRR2B ALDH5A1 ALDH18A1 SFTPA2 AHCYL2 NTRK2 MSH2 SPON1 FRS2 TSPAN13 ID1 MARCHF6 AQP1 NREP GSTA4 SCARB2 CRABP1 EMCN CEACAM1 MAN1A1 RNF38 XBP1 CAPRIN1
ETS1 NOX1 PIP5K1B FAR2 NKX2-1 MLLT10 ANKRD12 MBIP COL21A1 SLC25A46 APOLD1 UTRN CHP1 LRRC15 GNA13 EPB41L4B CRYBG1 TMT1A PEX2 GPC3 ADARB1 RCAN2 EPCAM CADM1 OGA
PELI1 NCOA2 MARF1 TMEM50B SOS1 ASAP1 SEC14L1 CTSK XYLT1 CLDND1 FBN1 IDH3A SH3YL1 RAB1A RNF14 SPINK4 MYB CLIC5 OLFM4 VIL1 RNF128 PRDX6 CANX CYTL1 AZIN1
LRRN3 MRTFB EML4 RFTN1 DCLK1 FMOD ABI2 SCGN LEF1 C21orf91 DLAT DMBT1 KPNA4 SVEP1 DUOX2 CYFIP2 COL6A3 GMDS MME NDNF JCHAIN TSPAN8 RPL3 MECOM STMN2
STX3 USP34 TBP C1orf56 GTF2H2B ST6GALNAC2 SERPINB9 PARM1 RHOBTB3 CLEC2D SLC12A2 CLCA1 GCNT3 DYNLL1 GTF2I DNMBP TM4SF1 KCNJ2 PIGR SLC26A3 UBE2E3 CCL14 NPTX1 VWF ARL14

Set: PNKD
paroxysmal nonkinesigenic dyskinesia. This gene is thought to play a role in the regulation of myofibrillogenesis. Mutations in this gene have been associated with the movement disorder paroxysmal non-kinesigenic dyskinesia. Alternative splicing results in multiple transcript variants. [provided by RefSeq, Mar 2010] (NCBI Entrez Gene Database, 25953)
Link: https://ncbi.nlm.nih.gov/gene/25953
